# CPC017 MCF7 24H-danazol-10.0

Organism: Homo sapiens
Source: Enrichr library LINCS L1000 Chem Pert
Set type: genes differentially expressed after treatment with a drug or compound
Resource: https://clue.io/

Up-regulated or higher (12):
ADH5, AKR1A1, DDX31, EDEM1, GNA11, IGFBP1, INPP4A, NFATC4, NUP210, OGT, PRKG1, TGFBR2

Down-regulated or lower (9):
CDK10, CEP104, ECEL1, PLXDC1, RPL31, SLC22A1, SLC38A7, SOD2, SPPL2B
